GSE235701,GSE261434 0 V 3 ENASIDENIB HUMAN
Homo sapiens, Enrichr library RummaGEO DrugPerturbations 2025

Study: GSE235701, GSE261434
Set type: genes differentially expressed after treatment with a drug or compound
Resource: https://rummageo.com/

Up-regulated or higher (1496):
SLC39A8, PHKB, INIP, ZWINT, UQCC3, HLTF, STARD8, NIBAN1, CHRNA3, SCARB2, HADHB, NEMP1, SND1, NUP85, SUZ12, CYCS, METAP2, NNT, NFIB, TMEM144, MIIP, ZFP69, FBXO45, ENO2, PAICS,
SLC2A4RG, SCO1, ATRIP, SRSF3, LZIC, CHRAC1, MBOAT1, TTC27, HEATR1, MELK, AP4E1, DRAM1, CASKIN2, RANGRF, TNPO1, HYCC1, MAGEA12, ALDH4A1, ERG, SRSF2, TNPO3, KLHL12, CEP85, FANCC, RAB8B,
LIN54, TCEAL4, NFKBIE, C1orf198, MCMBP, RNASEH2A, PRR11, FSTL1, MAPKAP1, PPP1R14C, DIS3L, MCM6, NUCB2, ZNF721, FAM161A, GPC6, ADM, MTHFD1L, SEPTIN11, FNIP2, DROSHA, GJD3, POC1A, ABCB7, OSBPL1A,
HSDL1, HDDC3, NDE1, RPF1, RSL1D1, UBL4A, SNX8, KIF4A, CCDC88A, ERC2, AEN, EVI2B, ITGA7, DSN1, JOSD1, SMURF2, CAMK2D, STEAP1, TRAK2, GCNT2, RPL15, HNRNPR, STK4, PITPNB, SHROOM3,
EPG5, PRDM8, WDR77, GPNMB, LMO7, CAMKK2, STXBP5, SLC1A4, BTG3, NOC3L, EFL1, IRF1, TXNDC12, RBBP5, GLTP, LRRC8B, CCDC15, TTPAL, NUP62, ISOC1, AMOTL2, RRM2, RNGTT, USP13, NASP,
FST, TROAP, TTC1, PKN1, KITLG, ZNF268, TCP11L1, APLP2, TMCO6, NELFE, PRKRA, ACTL6A, PATZ1, GLCE, GART, TUBGCP3, NAA50, CYSTM1, PPIP5K1, FAM111A, SERAC1, THOC5, ZNG1C, BCL7C, MGAT4B,
CCNE2, TFAM, RAP2C, SLTM, GNPDA1, TOX, ARPP19, BCL2L11, TRIM47, JDP2, EPS8, POLR2D, CYB5D1, MRPL15, STAT5B, HSPA4L, PDCD11, ITM2C, TRIM14, AP1S2, CCDC82, MASTL, PSAT1, AURKB, MOCOS,
MTHFD1, JPH1, KPNA2, UBE2E2, SCML2, NALCN, RFWD3, GPD2, NOP9, HSPA9, CEP55, SEH1L, EME1, STX7, CDCA7, NUP214, NCKAP1, KLHL29, IFT52, PPP1R12C, IGF2BP2, PTPRG, XPO5, PLK4, NAA15,
POLD3, MARCHF5, DENND11, STX3, DTX3L, PKMYT1, STRADB, MLXIPL, HNRNPC, CDCA8, STK26, RRAGC, FAHD2A, ATP8A1, PTGER4, RBFOX2, GMPS, PAQR4, HNRNPA1, CDC25A, BRIP1, POLA1, ZNRF3, EZR, CILK1,
E2F2, RASSF3, DUSP5, HMGA2, RAP1GDS1, STARD9, ZDHHC6, FBXO22, EXO1, CDC45, UBE2T, HEBP1, IKBKE, COMMD7, PMP22, CKS1B, ARL2, STRBP, VWA8, NANOG, NSMCE3, RHNO1, GTF3A, ERAP1, MYO6,
TTC5, LSM5, CTDSPL2, POLR1A, VPS13C, FNDC3A, UST, ESD, RAD21, SRR, PPP2CA, SDR42E2, TCHP, IMPACT, ZFPM2, CPSF3, LRRCC1, DOCK1, KHDRBS3, TMTC2, ATP2B1, SMIM7, INTS8, FJX1, EPS15L1,
TMEM63A, SNX2, CCNYL1, TSEN54, GRK3, RCBTB1, TEDC2, SPRED1, ZNF184, PM20D2, SGMS1, FKBP5, DZIP1, ENAH, RHOT1, C9orf72, ZNF664, KIF15, UPP1, NUPR1, YARS1, ANXA7, UBR7, TACC3, FKTN,
FARSB, ASF1B, DDAH1, BIRC5, DUSP14, MLLT6, TBC1D2B, BOLA3, SOD2, DR1, ERI1, NRROS, FLRT2, IL17RD, KIF23, SNRPE, KIF11, DESI2, GTPBP3, PNPO, TARBP1, STMN1, EVA1A, NAP1L4, NEK4,
S100A10, CFAP97, C17orf75, JPT2, MTCL2, MAP3K5, ABCA13, CEP57, COQ2, POLD2, ANP32B, MAD2L2, TP53BP2, CD180, POC1B, ITGA6, LRRC20, KATNAL1, FAF1, SPIRE1, PPARG, KIRREL3, DUT, TM7SF3, SERPINB6,
MICU1, CALM1, PRKAB1, DNAJC8, VIM, NPM3, KATNA1, KIF22, TIMELESS, HIBADH, SLF2, PRPF4, ANLN, GRAMD2B, PAQR8, HELLS, BORCS5, TRNAU1AP, DEPDC1B, RMC1, CSE1L, HPS3, NPAS2, INPP1, TYMS,
SPTBN2, MFHAS1, CENPU, MTFR1, OLFML2A, COBLL1, TSPAN5, EXOC6, METTL1, CCNA2, C2orf69, PPP2R5A, HDAC9, HNRNPA3, ANXA2, ENDOD1, HOMER2, OSBPL6, TMEM106C, KPNA4, NEO1, RND3, ANKRD28, RMI1, ARHGAP29,
TGIF1, TXLNA, DIAPH3, PPIF, NIN, H2AZ1, KIFBP, NCAPG2, SLC38A9, XPO4, MT1E, TTK, IDH3A, FYCO1, SNRPD2, DAZAP1, BOLA2B, PHB2, CHEK1, PYURF, USP28, C5orf34, SSX2IP, PDE12, FOXRED2,
MPP7, PFKFB2, FRMD5, PDSS1, WDR43, TEC, GLIPR2, HAUS6, NHLRC3, STAC, RCBTB2, RAD54L, CPED1, NUDCD3, NCAPD2, ITGBL1, PAG1, MTFR2, BTBD1, HEXB, VPS36, TMEM209, PPT1, MCM10, GDF15,
PARP2, ZNF22, SRSF1, TCF19, SVIP, SNAPC3, UBAC1, CABIN1, SMC6, PUS7, OGFRL1, NTAQ1, ARHGAP19, PCBD1, ANKRD27, CTNNAL1, PSME1, JUN, APEH, RSBN1, C1orf74, EIF1AX, SKA2, CDCA2, LRIG3,
UAP1, LNPK, FIGNL1, NPC1, AAGAB, PGM2, MCM5, PSMD5, COPRS, PLAAT3, COA7, MCUR1, ATL3, LYRM7, ARL6IP6, KIF18A, WBP4, DNMT1, NUCKS1, VAMP3, TIMM44, PITHD1, FLCN, SDHD, PKP4,
APBA1, HMGN2, GM2A, TECPR1, NRIP3, SLC25A11, SLC1A5, NANP, USP25, STIL, LIPE, NRARP, RAPGEF1, RPUSD4, EBF2, EMP1, CORO7-PAM16, RAD17, IPO5, GARS1, DTL, NEK2, TIMM9, HIP1, CEP57L1,
SUV39H1, DLGAP5, PYCR2, SYNGAP1, GINS3, AK4, AP1S3, RBBP8, ATG7, NPAT, NCAPD3, EIF5, GEMIN5, GNB4, SCRN1, XPO7, SLC25A19, CREG1, GIT1, NUSAP1, LIN52, MCRIP1, ELOVL2, PCGF5, SYNE3,
SGCB, ATIC, LOX, SLC43A3, CD274, ZEB1, FOCAD, OR56B4, TCEA1, SLC35F5, WDR12, LDAF1, SAAL1, ALDH1L2, CLNS1A, CISD2, WDR4, VEGFC, WDHD1, SORT1, TRMT112, CDKN3, LYSET, ATP6V1B2, RNF115,
ARSG, TRIM59, SOAT1, HABP4, DVL2, RBM19, SCRIB, ESYT1, GINS2, LBR, APBB2, NDOR1, IFIT5, CBX1, PLEKHO1, RBBP9, PMM1, TUBB, GEMIN4, TIPIN, SAPCD2, APLF, HMGN1, BRIX1, CABLES2,
PYGL, MMS22L, NAV2, MOSPD1, JRK, UBXN2B, SH3RF1, GFOD1, THOC6, SLC25A43, CENPN, HSP90AA1, SENP3, ALPK1, AGPAT5, WDR76, UBA2, ITPR3, SIRT5, HUS1, CCDC169, BACC1, CHAC1, GTSE1, UBE2Q2,
MARS2, BTC, MED9, PBX3, DUS3L, RTEL1, PRIM1, CYB5R5, C19orf25, YWHAH, SRPK1, MIS18A, PRPF38B, POLH, MAD2L1, MAP3K13, RAB3B, TMEM107, CDCA5, FPGS, ZNF714, IFT56, INTS7, DCN, USP1,
ANKIB1, SEC14L2, CENPW, IFIT2, SNAPC1, CDAN1, ANO8, ANAPC11, SNX6, BCL2L1, CCN3, FBXO5, ID1, TMA7, RPS6KA2, SLC38A1, ERAL1, FIRRM, XPR1, FANCI, RAP2A, SHMT1, LRIG1, MCM8, KAZN,
MCUB, HMGB2, CPSF4, MECR, PPFIBP1, GRAMD1C, PSIP1, APPL1, STYX, RAP2B, PTPN9, AIDA, CTPS1, TSEN15, SAP30, PSRC1, ABHD12, PPM1L, MARS1, CHMP4B, M6PR, ABCF2-H2BK1, BLOC1S6, PFAS, PCK2,
INPP5F, ERCC6L, ATP5PD, MAN1A1, XRCC3, ADSL, CTNS, PTGFR, TOP3A, ARID3C, THAP6, POLR3G, DCLRE1A, SMCHD1, PARP9, FUT4, OAS3, DCAKD, RNF41, CENPL, ZMYND11, NTNG2, DNA2, C1GALT1, TBCK,
POLE3, DYNLT3, MAP2K3, TRIB3, PAK1IP1, HS1BP3, PLCXD1, SOS2, METTL15, CHTF8, ABCC4, SENP2, IL4R, CD9, WDFY2, KIFC1, SH2D5, CASP2, ZC3H14, KDM1B, UTP23, PPP1R9A, EPS15, PEG10, PMAIP1,
GCDH, RFC2, CEP89, LANCL1, CALCOCO2, HAUS4, KNSTRN, CHAF1B, GDF11, LYRM2, ANP32E, CFDP1, ROPN1B, MSRB3, GMNN, SLC8A1, MCM4, DIPK2A, STEAP1B, HAUS5, BZW2, SLC25A5, LOC102724560, NR2C2AP, PLA2G12A,
LRP11, CDCA7L, SERPINA2, HYLS1, BLTP3A, MAP3K20, ARHGEF6, DSCC1, CEP72, CENPH, RAP1B, PYCR1, VPS41, OIP5, CDV3, SLC30A1, GTF2H3, DEPDC1, GINS4, MMP12, CIP2A, LPIN2, C1orf21, NSMAF, UTP18,
RADX, PPP2R1B, PCLAF, TDRKH, SLC9D1, GCLC, RSRC1, BFAR, CEBPG, SHROOM2, WDR62, H3-3B, TRABD2A, RRM2B, BCL2L12, FANCD2, PBK, NAGA, KIF2C, HS3ST3A1, PTX3, RETREG2, CD63, RTKN2, ZFYVE21,
QTRT2, ARSJ, NUP98, E2F1, PDE5A, POLR3C, KBTBD6, DNAJC6, SRFBP1, APOL6, FRG1, TOP1MT, RBBP4, POLD1, NCAPG, SLC4A8, MCTP1, HBEGF, SAMD5, PLCE1, EXOC5, IPO7, UBE2E3, SYTL2, SLC19A1,
UMPS, TGFBR1, R3HDM2, DCLRE1B, GALE, COPS7A, IPO11, TREX1, ERAP2, POGK, MYEF2, TLN2, DECR2, SPTLC2, NPM1, RCC1, NUP205, CNOT9, PXMP2, PABPC4, SUV39H2, FDXR, EHD1, C9orf78, ALKBH2,
ORC3, RUFY1, PARPBP, BCS1L, ZNF322, KCNG1, IMMT, AXL, SPAG5, SLC9B2, SWAP70, MAP3K7CL, CLCN7, CHD1L, ANK2, APOBEC3B, BLM, ARMC10, CHPT1, PRRG4, RABGEF1, DHX57, LRR1, YAP1, CCDC112,
PLA2G15, DMAC1, NUDCD2, GDAP1, DCBLD2, RPAIN, SDCBP, OCRL, NUP35, PRR3, RACGAP1, MTMR12, MEGF9, ACYP1, CHKA, MRPS10, SH3RF3, NOP58, PEA15, TOX4, WDR3, GARRE1, FDXACB1, CADPS2, ACD,
DENND5A, CORO1C, SYPL1, EEF1E1, TMBIM6, RPP25, EIF5A2, TMED4, VPS26A, FN3KRP, TEX2, POLA2, PPA1, MCM7, SEC22C, HASPIN, TPD52L2, IMPA2, NCAPH, MRPS23, HACD2, ENTPD6, HMGB3, UNG, MATN2,
SPRING1, HSPA12A, WRAP53, PCOLCE2, DPH5, CDCA4, TGOLN2, KIF20B, GLOD4, MANBA, FUBP1, DHRS2, HPS4, AAMDC, OSGEP, CD70, ADAMTSL1, SFR1, QRSL1, C4orf46, G3BP1, TONSL, SQSTM1, NT5DC1, ANAPC1,
ITPA, RANGAP1, FAABTP, SLC25A28, UHMK1, COG5, SKA3, LAP3, ENOPH1, SLC6A8, PPY, POLE2, PRIM2, CYP4V2, TPRG1L, WRN, ERLIN1, MYO19, RRP1B, HNRNPF, PLEKHM1, INF2, ATAD5, WDFY1, NUF2,
SLC8B1, UTRN, MGLL, REPS1, ZNF207, NEDD1, MRPS6, SGPP1, MICALL1, MCM3, C5orf22, AZIN1, PLEKHJ1, VLDLR, MMD, CDCA3, VPS26C, PRNP, TPX2, WARS1, PHF7, APLN, FANCE, NCBP2, APH1A,
FGF5, OBI1, STEEP1, CENPI, CDKL1, GTPBP8, VAC14, SEC14L3, IFIT3, NUDT14, BMP6, NCAPH2, TOR3A, SLC5A6, RNF185, LPAR1, AMDHD2, NHEJ1, ARHGAP21, NT5E, RHEBL1, DIS3L2, ARMC1, RALGPS2, FLAD1,
CEP78, TMEM245, MTMR4, SET, MEAF6, PKIA, GXYLT1, FARP1, SFT2D2, KIAA0586, HSPBAP1, FGFR1, TRMT6, SCMH1, TOMM70, OGA, POLR1B, NARS2, ASNS, ZNF367, TOPBP1, AGTPBP1, XTBD1, MTERF3, CEP128,
MSH6, KLF6, PIGM, PRKG1, LIMD1, CDC6, RAN, CNTROB, CLSPN, IL6R, TPMT, TMEM98, CASC3, CENPA, IRS1, TIAM2, ATAD2, SPC25, QSOX1, XYLB, ARHGAP11A, CHLSN, GUCY1B1, CYP2U1, STK39,
SH3GLB2, NARS1, GPSM2, TELO2, NCBP1, PRC1, FANCF, COMMD6, BTG1, CCNB2, EMP2, NUDT21, RAD51B, DFFA, ESPL1, ZDHHC2, PRKAG2, GSTCD, KPNA3, RPS6KA5, RAD50, RPIA, C3orf52, GET1, KCNS3,
CRLF3, TDRD7, CTC1, ODF2, PSME2, FANCA, TAF1B, UBE2C, NBPF3, OSBPL3, GPR176, ANKRD1, POLR1H, FKBP3, PHGDH, RNF5, XPOT, ARHGEF2, ETS2, BCAP29, RAB23, SLC35B4, GEMIN2, CLCN5, NAT10,
ZDHHC18, DNAJC21, ALCAM, GSPT1, BAG2, NUP37, STAU2, SGMS2, THG1L, DDX50, MAST2, POLR1G, RNPS1, PPP4R4, EGFL7, CCNG1, PHC1, AKNA, PTTG1, EVI2A, PIMREG, FAM180A, JCAD, PDCD1LG2, PIGW,
MSH2, CRYM, QTRT1, DUSP3, GOLT1A, SAV1, ABHD11, SPG21, LAMP2, DKK1, PLXNA2, LGALS8, DAB2, FIP1L1, GADD45A, APEX1, CDK4, OXCT1, LRRFIP2, E2F8, BRD9, CUL4A, DDR2, ADCY8, SMIM10,
COMMD10, API5, QNG1, LIFR, CNPPD1, MERTK, POLR1E, TARS1, SYNCRIP, NDC1, BLVRA, GK, TTL, TTC28, ARF6, BUB1, PTPN18, CKLF, MRE11, SNRNP27, ETV5, SCCPDH, MRPS30, ZNF496, SRSF7,
LYAR, EXOSC9, H1-10, ZEB2, THSD1, ARL6IP1, RAB11FIP2, MTHFD2, CCNB1, CENPM, PIGY, FABP5, HPRT1, CFL2, RBL1, MND1, ROCK2, ZBTB10, TBCD, FAT1, SMC3, RTN4, AVL9, CETN3, HADH,
TRIM37, HAT1, PCNA, SPOUT1, GJA3, ERCC1, HSPD1, LARS1, PARP1, SGO1, GATC, BCL2L2, PPID, HMGB1, PHYH, EIF4G2, WASHC2C, DBR1, RB1, TACC1, KNL1, DHFR, RAB3IL1, GMDS, NSUN5,
TMEM54, TBC1D7, PPM1F, ECT2, NUP188, CCND1, TMEM268, MREG, ANO6, RIPK2, NOP56, TMEM60, DARS1, BUB3, AP2B1, COMMD4, POMGNT1, RAB33B, ARMC8, ISCA2, TTI1, FOLH1, TMSB4X, PARP14, SLBP,
CAPN2, NFE2L3, ACBD7, MT2A, TEX30, SEPTIN10, RPS27L, AKT3, DHDDS, LDAH, CA12, CASP8AP2, CDK14, STK24, RAD51, L2HGDH, TWIST1, TBC1D4, BRCA2, RAP1GAP2, BCL2, NDC80, PALM2AKAP2, IFT57, ECI2,
MYEOV, STARD7, TRDMT1, ADAT1, HINT3, TMEM87B, FBXO17, CLIC1, BTBD6, WASHC2A, RAB3IP, TOP2A, HNRNPK, WASHC5, FAM111B, CPNE3, DEK, CLIC4, YEATS4, THUMPD3, ACTR5, RALGPS1, ESCO2, NUP54, DNAJC9,
RNASEH2B, SCLY, SPC24, CACNA1C, GINS1, CLMP, VPS35, CENPF, ANGEL1, METTL2A, IFI16, CHTF18, F2R, CNRIP1, SUPT16H, VKORC1L1, RAB32, RGS4, MAPK1, CCDC86, TMEM177, NT5DC3, HTATSF1, PAQR3, GLUL,
TUBB4B, EIF2S3, RAB11A, PERP, RFC5, GALNT11, SCARA3, NADK, NIP7, EIF4A1, DOP1B, KCNQ5, H2AZ2, SKA1, GSTO1, DDX18, SMARCD1, MTX2, TARDBP, IQGAP3, TAF9, MGST3, RPA3, NPC2, KCTD20,
NUDT15, CRTAC1, RNPEP, USP14, ANKRD26, PSMB9, PLCL2, RERE, CSF2, NSA2, AK3, TPP2, UBE3D, TBC1D24, VANGL1, MYBL1, GUSB, HMGN4, ARHGEF40, BARD1, RPRD1A, XRCC2, NLN, SAMHD1, PDE6D,
DDX39A, SUCLG2, RPF2, TMPO, TWSG1, MAPKAPK3, ALDH3A2, PYGO2, CDK2, FANCG, CKAP2, ZDHHC23, USP48, USP39, TUBA1C, SHPK, NUP93, DARS2, ANXA5, EPAS1, SMC4, BMPER, CYBRD1, PUM3, GPD1L,
NEURL1B, XPO1, GSR, LY6K, RRM1, BRCA1, DDIAS, OSTF1, NSD2, TINF2, TCTN3, STK17A, SLC25A15, CMKLR2, S1PR1, CPNE8, TGM2, BCAT1, TYRO3, CFH, DCTPP1, NPR2, FNIP1, ANXA4, H1-0,
MAP7D3, POLK, AFG3L2, HAUS2, ERRFI1, SHCBP1, CLCC1, TOR1AIP1, RBM3, MYO9A, GAS2L3, PNO1, NT5C2, MPHOSPH9, TMEM38B, TRIP13, PCDHAC1, TMEM185B, SMYD5, NOL7, BMAL2

Down-regulated or lower (1157):
OR2F1, ARHGAP32, NACC2, B4GALT4, CHSY1, MAP4K5, TSHZ3, MYL9, DOCK2, SFRP4, COL1A2, MUC1, SLC35F1, SCN3A, IL31RA, AFF3, GADD45B, ADGRF4, KSR1, ACIN1, CTSC, COL4A1, SIPA1L2, SEMA5A, SPACA9,
ANGPTL4, EHD3, ARF4, F3, SLC2A1, ETV3, SQLE, COPA, FSCN1, TNFRSF11A, NAT16, ACSM5, ARG2, SNAI1, DNAJB11, NPY4R2, EPDR1, EGR1, PIGP, KRT18, ITGA5, SLC38A1, IDI1, AMPD3, ZNF175,
LOC102724428, SASH1, TMEM102, AQP4, EYS, HMGCR, TRIM58, ATP8B1, PLXNA4, ECH1, VDR, NQO1, SEC16B, HPCAL1, CCL7, P3H1, CBLN3, TTLL3, GLIS1, HHAT, TMEM263, KLF9, CDPF1, MLLT11, LIPG,
CEMIP, CST1, FBXL13, MUSK, EPPK1, PDHX, B4GALNT2, CBR3, WNT7B, KRTAP1-5, LIMA1, RIN2, GDPD5, KCNU1, COL5A2, RARB, ADAMTS6, BCL9L, CES1, MMP2, RYR3, HOXB6, ST6GALNAC6, KLC4, ANK1,
DAB2IP, HLCS, ATXN1, FAM117A, TXNIP, BET1L, TAX1BP1, PANX2, ARMC9, PLPP5, ADAMTS7, FGF7, APCDD1L, MMP19, AKR1B10, SH3TC1, ARCN1, TM4SF1, EPGN, CRABP2, EMB, TANC1, KDM3A, FDPS, DCT,
FLOT1, VARS2, SLC30A3, NBR1, PLEKHG2, GPSM3, OMD, SYNJ1, NFE2L2, MC1R, STC2, NRXN3, SLITRK6, KRT86, MYL6B, BCL3, ALPP, TSKU, PTGS2, OSTN, SEC13, DNAJC3, PRICKLE2, SLC22A5, COPB1,
LOC102724023, NALF1, PXDN, ATP7A, NFATC4, FAM167A, TDG, BCCIP, RXFP1, ENTREP2, PRDM1, ENTPD7, P2RX6, PDGFA, SCAND1, FBXO7, MIA3, C1R, LMTK3, CYP24A1, ZFAND5, ZNF423, LCLAT1, TP53INP1, CDH19,
PLEKHG5, UGT1A7, RAI1, HEG1, CPE, TSPYL2, CARD6, CALHM4, STARD4, SLC4A7, THBS1, HIF1A, ADAM9, POLD4, TMF1, ACKR4, CSRNP1, SLAMF7, PITPNC1, TNNC1, MAPK13, CACNA1H, JARID2, MSMO1, CLASP1,
VEGFA, SOAT2, PELI1, RAB2A, ARHGAP27, LMOD1, MBD5, SLC2A12, DCAF6, MOK, MED12L, TVP23B, NEFL, TMEM200A, ALS2, ELFN2, TM4SF18, DCAF5, KDELR2, ASIC1, HDLBP, HAS3, CACNG7, IL6ST, OR2T8,
PPFIA3, ARFIP2, CYP1A1, CCDC190, POLR2B, SNAI2, PRKCZ, SPHK1, CA9, ALDH18A1, TLE3, NR2F2, LDB3, HSF2BP, ALDH1B1, ATG14, DHRS9, CASTOR1, DMBT1, ANXA10, COPB2, SMOC1, SLC14A1, SPATA4, AGTR1,
GCNT1, CLDND1, ALPK2, HTR7, IRF9, UCN2, SEMA7A, C1S, EBF1, LOXL3, NR3C1, GRIK5, ACTA2, ITGA2, CPT1C, GLI2, GFPT1, ARID5B, INPP4B, DSTN, DNAI3, CCR7, STEAP3, SMAD6, ABHD17C,
ATXN7L3, SDC2, AMTN, LPCAT2, NR3C2, GNG11, POU3F2, BIN1, SNED1, CD2AP, MORF4L2, ADCY4, IFITM1, SLC12A8, RPTOR, SDF4, NID2, PDXDC1, PRSS35, TENM4, FIBIN, SETD5, STK24, MGP, TXNRD1,
HEXIM1, ACTG2, THBS3, SPTLC3, C1QTNF6, C1orf94, MAP4K2, LDLR, SAFB2, FOS, TFG, PICALM, H2AC19, PXK, HSD17B4, ACTL8, PLP1, PER2, ADAMTS16, FKBP10, CGNL1, PMM2, PTPRJ, PLAU, CCL26,
JAG2, ADGRG1, SYNJ2, CNNM1, P3H4, SEC31A, FSTL3, VASN, FRMPD4, UFC1, MYOM3, RBM4, FNDC3B, CCDC80, CAMK2B, BDNF, TENM2, EHF, CSF1R, RABAC1, TRPM8, CRISPLD2, CDK2AP1, NOMO2, TFAP2A,
RGPD8, OR2V2, RBMY1D, ABTB2, TMEM17, DOK4, BBOF1, PFKFB4, NPLOC4, AGMO, WDR13, PLEKHA4, MPZ, CDK5, TTC3, RUNX2, SPDL1, NEK10, TMEM158, RBMS1, CHPF, TBKBP1, RAB7B, GOPC, ZFYVE28,
ADAM19, PDPR, SATB1, IP6K2, DHCR7, PPIC, WNT5A, CPEB4, SELENOM, POLM, WDR20, GALNT2, NRP1, CSGALNACT1, FLNB, CSF2RB, CACHD1, PMPCA, PTPN14, OR2W3, LLGL1, SARDH, ACAA2, MPP4, PLK2,
ADGRA3, ZBTB38, TIMP3, FZD8, AOX1, CHI3L2, CDK15, FNDC5, CACNA2D1, MIDN, BRWD3, PRPS1L1, NPTN, RAET1E, FBN1, ENO3, PITPNM2, CD300C, DLC1, SLC6A6, BMAL1, SIDT2, DLG1, KRT81, APAF1,
KPNA7, C3, DGKD, NR4A2, MCCC1, CYSRT1, ITGAV, LGR4, GAK, INSYN2B, MYCT1, EIF4E2, COL4A6, LGMN, LOXL2, COL6A3, MAST4, SNX18, TPST1, TET3, PLPP3, FSD1, ADGRF1, PER1, THSD7B,
PRKAG3, ABHD4, KRTAP2-3, POSTN, YPEL2, JMJD6, INPPL1, SLC9A9, RCC2, SLC7A8, PCDH10, P4HA3, LRP6, ALDH1A3, FAM107B, PDGFRA, LUM, ZNF444, MMP16, SPARC, FPR1, KRT15, RYR2, GGT1, MEIS2,
HCN2, RELL2, PDLIM7, TLR6, TBC1D19, DHCR24, NCAM2, COL5A3, TM9SF3, MYO10, WBP1, NRBF2, CMPK1, NOL4L, FRS2, DERL1, CPA4, DEMA1, PRKACB, ATOSB, H3C7, ZNF335, CACNA2D3, UBFD1, ANKS1B,
CDC50A, KDM5C, CDH11, SCD, ADAMTS17, CRIM1, STC1, CTIF, CYP3A7-CYP3A51P, NUAK1, ZNF467, NUDT4, TPRA1, UBE2J2, IGFBP5, RMDN2, FAT4, CALB2, EFNB2, ADCY7, ABI3BP, VWA5A, SMIM29, LAMC1, ULK1,
HSP90B1, SMIM5, TFEC, ZHX2, MED8, TACR1, UBTD1, ERBIN, BTBD16, ARHGEF19, RMND5A, YPEL5, POFUT2, TMEM164, LMF1, PRKCG, CCNG2, MADD, FBXO32, RTRAF, PNRC1, ACLY, HSBP1, GIMAP8, GPRC5B,
ACTBL2, ANAPC15, TMED3, ABCB6, COL4A5, GLMN, RIPK4, TNFSF13, MCEE, NAT8, SERINC3, PTPRK, PNKD, ABCA8, TFPI2, CABCOCO1, ADARB1, PHOSPHO1, EFEMP2, ECM2, OTUB1, PPP2R5B, SAR1A, LRP8, TNFRSF21,
NPTX1, SLC39A7, COL10A1, SKIL, KCNH3, TBC1D8B, SEL1L, PTGFRN, ANKRD13C, MYADM, TIPARP, EIF2AK3, MAOA, LHX4, EXT1, SLC44A1, HBP1, ARHGAP17, P4HA2, CNTN1, SLC25A37, EVI5, OPN1SW, ACOX2, PEX5L,
VPS39, DCBLD1, KDM1A, LRP10, TMEM156, S100A4, GPR39, BMP1, FOXF1, RSU1, IGF1R, DEPTOR, TLR1, TGM1, TSC22D1, TSPAN10, ARFGAP1, MEF2C, SLC20A1, SPOCD1, ITGA10, ZPLD1, USP20, CXorf58, KDM5B,
ZMYND8, ERLEC1, FCRLA, TCF7, CREM, SYNPO, SYNGAP1, GOLGA3, AADAC, MMP14, SLC37A2, SMAD3, CHD3, GASK1B, S100A3, WIZ, SLC4A2, ARHGEF25, CPOX, SEC63, CFB, DAPK1, THBD, CACNG6, CHPF2,
ZNF605, IGFL3, PLPP1, MXD4, TCIM, TMEM217, EBNA1BP2, C2CD2, FZD7, ATP8A2, KALRN, MFAP2, PADI1, CYP1B1, MAGED2, TUFT1, GPR15, CD44, CORIN, NOG, ATF3, P2RY6, FEM1B, BHLHE40, MAPRE3,
P3H2, RASGRP3, CYTH4, TGFBI, ECE1, H2AC6, KLF7, ID3, NAXD, KDM6B, PLAT, TM7SF2, CAPZB, FAM43A, C10orf90, PNN, ZNF80, RBPJ, KIRREL1, MORF4L1, NCEH1, PBXIP1, ARFGAP3, SEL1L3, ABCA10,
ATG13, GPR68, KIAA1217, SYN3, GPRC5A, B4GALT1, COL1A1, GAL3ST1, IGFN1, APOLD1, GRIN2A, FER1L6, SPOCK1, RNF128, LDHA, EDN1, KLHL24, PCDH9, ARHGAP42, PAPPA, ZNF652, ST3GAL5, IL1A, NRP2, CYTIP,
AOPEP, RGMB, DSEL, PINK1, AKAP17A, PRRX1, TNFRSF19, SLC39A10, PLAGL1, EFEMP1, CLINT1, TRIP11, FOSB, IL1RAP, UNC13C, LMAN1, SERPINH1, GTF2I, GATA6, CARD16, ITM2B, ADAMTS14, RASSF4, EPB41L1, BFSP1,
IL1RN, DEDD2, MFSD1, SGCA, DYRK1B, HSPA5, GFPT2, SEMA6D, SIRPA, COL7A1, MASP1, C1RL, TSPAN13, CUL7, SMIM22, TMEM45A, MTMR2, SH3D19, SLC35A2, ZKSCAN2, FOXS1, GAREM1, VSIR, PALMD, TSC22D3,
TNFAIP6, PLOD2, BAMBI, ALOX5AP, COL12A1, WIPI1, SARAF, HEXIM2, MFNG, PBX1, PLN, RORA, YPEL3, IGF2BP3, SORCS1, CA2, PGM2L1, GALNT1, NDRG4, ASL, MAPRE2, IL11, DOK1, ADAMTS12, GOLGA8B,
PHEX, PDE7B, UGCG, ERC2, SDHA, PRSS12, ACVR1, ITGA11, CYP26B1, NPEPPS, MAGED1, OSBPL2, TRAM2, SEMA6B, DDIT4, ZBED11, MFAP3L, TANC2, STIM2, FN1, TMEM214, TGFBR2, CCL2, L3HYPDH, SLC9A1,
ROS1, SLC10A7, ATP8B2, CALU, VGLL4, ANK3, AKAP8L, MPG, CARD10, IL17B, CLEC12B, KRR1, METAP1, VCAN, SERPINB2, GOLGA2, KCTD10, CACFD1, MICALL2, ATP13A3, NAA60, LIF, ITSN1, PRRC1, PEDS1,
TCAF2, SCUBE3, GMPPA, C1D, IL6, SLC7A7, SAMD3, BTBD19, DNER, PLPP6, HMGCS1, SLC25A23, LDB2, CFAP251, SERPINE1, ATP2C1, CACNA1G, CTSO, CTSS, PMEPA1, SEMA3C, MACC1, ZNF283, MVD, ASMTL,
COPG1, PIWIL3, B3GNT9, DNPEP, CDH6, ATP2B4, SEPTIN9, PPM1H, PRCD, SSC5D, PLPPR2, SLC35B3, GJA1, MUC13, SPATA20, ATOSA, PCDHGC5, FZD2, H4C15, TPGS1, PRR29, MMP1, RAB3A, SEC24D, NRG1,
VAPA, CPZ, GABARAPL1, YIPF5, SERPINE2, TEF, PRICKLE1, EPHB6, SERPINB7, PDGFC, SEC14L2, BTN3A3, ERMN, CLSTN3, PCDHGA4, IGSF9B, EPHA5, BOC, AMPD2, SLC26A6, ITGB1, NXF3, DAW1, TRIM54, NGEF,
TMEM92, MVK, GMIP, TCP11L2, ARL4C, CUX1, GNAI1, TCTA, PBX2, CDKN1B, CANX, PDIA3, NFKBIZ, TBC1D20, ADA, SUCNR1, TP53INP2, MMAB, SLC25A20, ADGRL1, GNAO1, AKAP12, ARRDC4, ZNF608, JAG1,
PEX39, EFNB3, TOGARAM2, ANGPT1, SRGAP2, SSR1, SCG2, TAS1R1, ZMIZ1, CD55, PLCL1, CD163L1, AMIGO2, DNALI1, KY, USO1, KRT7, MTMR3, IL24, ALKBH8, KRT80, CFAP57, GLT8D2, SMAD7, TNFRSF25,
PDZD7, INHBA, UGT1A6, FKBP14, EMSY, SLC17A5, GBP2, ATOH8, SLC16A9, CXXC5, TENM3, ERCC6, CYP2W1, PNPLA3, KCNMA1, GORASP2, CCN2, MS4A6E, SORCS3, EML1, TRIM16, PPP1R9B, LPXN, LAMA4, NRXN2,
INSIG1, GPR35, CDC42EP2, RTL9, OTUD3, ACSS2, RAB1A, APOBR, PDGFRB, PCBP3, GKN1, SPTY2D1, NTN4, AGPAT4, BMF, FDFT1, COL5A1, STAP1, SLC36A4, SERP1, PDIA5, DVL3, UQCC1, S1PR2, PCDH15,
AKT1S1, SERPIND1, NDRG1, GRPR, PTOV1, CXCL8, AMMECR1, P4HA1, CD109, SLIT3, ADAM10, LPIN1, GALNT10, TRAFD1, COL16A1, MBNL2, MEIS3, EPB41, NCKAP5, DACT1, PPP1R1C, CCN4, HOXC6, ATP9A, LAMB3,
ABCA1, DGKI, XXYLT1, LRRC15, ANO2, H1-2, SEMA3D, STK11IP, RBPMS, IRF2BPL, DDR1, ASXL1, PLSCR4, PTPN22, TSLIG3A, CCR1, E2F7, KCNJ2, PRKCA, ARHGDIB, NAV1, TMEM248, EVL, COL3A1, MIB2,
TSPAN9, CCDC50, SYNPO2, MYPN, KLHL5, RFX7, BNIP3L, SORCS2, PTGS1, MCL1, MS4A4A, DEPP1, NREP, CADM1, KMT5B, NPRL2, LYPD1, C12orf57, PLEKHG4B, RUSC2, PALS1, SNX9, PLA2G4A, BTG4, DDX3Y,
TTC29, HIC1, ACKR3, WNT9A, SEC24A, IL1B, MYOCD, SLC22A23, LIMS1, ARHGAP35, FAM114A1, DIO2, HIVEP3, P4HB, A4GALT, KCNK2, FGF13, ACP3, AZIN2, AIM2, IL32, PTPRM, TNS1, DDB2, PRAG1,
PRSS23, NDEL1, KDELR3, SEC23A, ITGB8, HTR1D, FASN, HECW2, SLC45A3, PTPRE, SOCS5, ZSWIM8, LMNB2, RNF114, PLEKHA7, RDH11, AWAT2, MYO5B, TMEM167A, OBSL1, PTPRS, ADAMTS15, SFXN3, SH3GLB1, UNC5B,
GDF5, H2BC21, LARGE2, CLDN14, IL17RA, OLR1, HHIP
